Gene set: LJP006 MCF10A 3H-GSK-1059615-3.33
Species: Homo sapiens
Database: Enrichr library LINCS L1000 Chem Pert
Set type: genes differentially expressed after treatment with a drug or compound
Resource: https://clue.io/

Up-regulated or higher (38):
ADD3 AKR1C1 AKR1C2 AKR1C3 AUTS2 CBLB CFH COL11A1 CXCL12 CYP1B1 EFHD1 ENPP1 FHL1 FKBP14 GBP2 HLA-DPB1 HSD17B11 KDELR3 LOX MAGED1 MARCHF6 MFAP5 MGP PAPSS2 PEG10
POSTN RGS2 SERPINA3 SKIC8 SLC16A4 SOX4 SYNE2 TFPI TMT1A TRPS1 TSC22D3 TXNIP ZIC1

Down-regulated or lower (48):
ADI1 ALDH1A2 ALOX5AP AQP3 CALML3 CCN1 CCND1 CCND2 CXCL8 DKK3 DUSP6 EGR1 EIF5A F3 FGFBP1 FOSL1 GDF15 HBEGF HMGA2 HMGCS1 HPGD HSPA8 IER2 IER3 IL1B
KLK10 LCN2 MAFF MAT2A MMP12 NETO2 NIBAN1 PHLDA1 PHLDA2 PI3 PLK2 PODXL RRS1 S100A2 S100A9 SCGB2A1 SERPINB2 SFN SH2B3 SPRY2 TACSTD2 TMEM158 WFDC2
